MCCC1
Homo sapiens, Harmonizome dataset LINCS L1000 CMAP CRISPR Knockout Consensus Signatures

methylcrotonoyl-CoA carboxylase 1 (alpha). This gene encodes the large subunit of 3-methylcrotonyl-CoA carboxylase. This enzyme functions as a heterodimer and catalyzes the carboxylation of 3-methylcrotonyl-CoA to form 3-methylglutaconyl-CoA. Mutations in this gene are associated with 3-Methylcrotonylglycinuria, an autosomal recessive disorder of leucine catabolism. [provided by RefSeq, Jul 2008] (NCBI Entrez Gene Database, 56922)

Link: https://ncbi.nlm.nih.gov/gene/56922
Set type: gene perturbation
Association: gene-gene associations by differential expression of gene A following perturbation of gene B
Measurement: gene expression by L1000 assay

Increased expression (250):
EIF5A ID1 GPX1 BASP1 KRT7 TSPO IKBKE MNAT1 LGALS1 FIS1 CASP2 LUM S100P BST2 NEAT1 PIP FBN2 MYBPC1 PPP1R3C AKR1C2 AKR1B1 TCEAL9 MEF2C MSMB AKR1C1
SIX1 FST FBXW12 F3 CYBA HNRNPL ZNF589 RNF167 CYB5R2 SIK1 PTN TFPI2 HAUS2 LIMCH1 PRR11 COL9A2 CXCL8 TXNDC9 GOLGA8A ZNF160 CHMP4A AGR2 ZNF721 LOXL2 SOD2
KRT17 SEMA3C ATP8B1 ZBTB20 TRIP6 RTN2 HSPA1A TMEM243 TPM2 IFRD2 SCAND1 TIMM17B NOTCH2NLA ALOX15B CNTN1 GAS1 TIMP1 NDUFS7 ABHD17A MRPL23 ZNF91 BIK P4HTM PCNA BANF1
TBC1D8 MYL1 NKTR PTPRD AK1 LTBP2 MN1 GSTP1 NRIP3 CCL20 DIP2A PCDH9 AMPD3 GNL3 PLD3 AZGP1 SLC38A1 NAP1L4 FOXC1 TNNI2 GNA11 ALDH2 TMEM45A ARPC5L MYL11
NUDC HSPA14 NUTF2 MRPL28 POPDC3 BPIFA1 TIMM13 POLR2E DACH1 GPX4 MCM7 PRKCZ STIP1 CFAP298 WFDC2 GTF2H3 GATA2 BBX FOSB SLC25A14 MYDGF EIF3G ATG4B PCBP4 PXDN
TNS3 EDF1 FUS EOLA2 PKM TNNC2 DGKZ COPE CGA MMP1 TNFAIP2 COL2A1 P4HA1 CP TBC1D9 APOC1 GGA1 DNAJA3 CCNF EHBP1L1 SH2B2 HELLS ACP2 NKX3-1 ZMYND8
LPAR1 COL1A2 TUBB4B KLHDC3 EOLA1 TSPAN4 COL16A1 AP1S1 NEFH DNAJC7 DDX42 MRTO4 ELK3 HPRT1 HMGCS2 GPC4 UBE2M FPGS CYB561D2 TPBG PSCA EIF2S3 PFDN6 SLC16A3 COL6A2
TESC OAZ1 ZNF611 JUNB FXYD6 TAOK1 CTSS CKM CCNO ITPR3 LTF RPL10 SPINK2 KIAA0930 DSE DNAJA1 DDRGK1 MINDY1 CRLF1 CD81 SNRNP70 ORC6 EYA1 SPRY2 IDH2
NPY RASSF1 FBXO2 PROM1 ACD MBOAT7 ELN LRRC17 CRYM TOMM34 DYNC1LI2 RIN2 STEAP3 NPAS2 POLR1B CES1 BUD23 ORM1 ARL6IP4 ITPA DTYMK AHSA1 ATP6V1G1 HMGB3 URM1
HMGA1 RAB13 SH3BGRL BMP2 BDNF ENO3 PRPF19 KYNU SLITRK5 NELFB COL8A2 TNFSF13 BGN CHP1 SAA4 CFB CCN2 CENPBD2P GPSM2 WNT5A DPYSL2 CCP110 LARS1 SERHL2 SKIC2

Decreased expression (250):
LSM5, CDH1, CD93, LEF1, ABHD4, S100A10, AOC1, PRAME, CAMK2N1, HSPA2, GATA6, CDK5R1, GREB1, HSD11B2, CD99, CLEC2B, ANK2, CTNNAL1, SELENBP1, TMEM176B, PTGER4, REG3A, EMX2, RGCC, CST1,
GALC, GIMAP6, ARHGEF3, CD69, TSPAN7, GALNT12, F2RL1, IGFBP4, GALNT3, IGFBP5, ASS1, MEN1, HOXB7, CD200, MSX1, HOXC6, ACKR3, PPP1R13B, RASA4, REG1A, HS2ST1, TGFBR3, NELL2, AQP3, GPR183,
CYP27B1, FCGBP, MFAP5, CA12, CCR7, CD55, DSP, LAMP3, CEACAM1, COL18A1, EFEMP1, GAB2, LASP1, TAOK3, AQP1, ZNF165, AHNAK2, PAK1, HERC6, SERPINE2, TMEM176A, S1PR1, TLR4, GPR18, AK4,
NEDD9, RCAN1, FYB1, MTUS1, AVL9, F13A1, SKAP2, SPRR1B, ENPEP, DAAM1, OPN3, DIO1, GNAS, MATN2, LGALS4, ALDOB, SH3YL1, ARID4A, C14orf132, HEPH, EPCAM, KRT1, CYTIP, SLC2A5, HMGCS1,
GNAQ, CNR1, BCL11B, STON1, WT1, CRABP2, PTGIS, THBD, IGFBP2, MAL, IFI44L, SORL1, CD96, GPR65, DENND1B, MYO1D, ATP1B3, SAMD9, CXCL14, BMP7, GCH1, ZNF83, CLTB, PCK2, SLC25A1,
NOX4, ADPRM, OSTM1, CLIC5, ACE2, CFI, CDH5, ADM, APLP2, TP53I3, ETFB, CD27, SPINK4, SORD, DEFA5, WSB2, SLC4A4, MAOA, NELL1, IL1R2, ANPEP, SLC12A1, H1-2, MX1, XCL1,
SI, COL4A2, ABCG2, THSD7A, PDZK1IP1, SERINC5, TBXA2R, PELI2, STK17A, PPP2R5C, CRYBG1, B3GNT2, RIMS3, GCG, CD36, ZNF107, IFI44, SLCO2A1, DDX60, NDRG1, KCNJ8, MALL, SAMSN1, ZFP36L2, B4GALT4,
GATM, ZC3HAV1, CLEC2D, CNOT4, RASGRP1, SUMO3, PNMA1, NHERF1, E2F2, SLC16A1, RGS5, ARG2, PLPP1, RASGRP2, SPOP, LEFTY1, CDHR5, ZNF467, CRIP1, RAB25, RSF1, KBTBD11, CALML4, MAN1A1, IFI27,
PCK1, BANK1, ALOX5AP, ARAP2, PRKCA, CA4, RTN1, SLC3A1, CPT1A, VLDLR, RTN4, HS3ST1, SGPP1, RGS10, CELSR1, KLK10, KIFAP3, ITPK1, FKBP5, LCK, ZBTB10, BPGM, SLC6A8, RTP4, CRKL,
GIMAP4, RNF128, TPK1, ACLY, FGF9, ANGPT2, CEP68, ANKS1B, TAX1BP3, INHBB, FABP1, HLTF, RUBCNL, SLC7A7, HTATIP2, UBE3B, KCNJ15, NFATC3, BTN3A3, GALNT10, TRAT1, MUC2, MARCHF8, ADD3, SEL1L
